Organism: Homo sapiens
Source: CM4AI KOLF21J CRISPRi Gene Perturbation Atlas, Harmonizome

Up-regulated genes (224):
ABCA13, ABCA6, ACP4, ACVRL1, AEBP1, AKNAD1, AKR1C8, ALDH1A2, ANGPTL6, ANKRD30A, ANKRD40CL, ANKRD55, ANKRD62, AOC1, APEX2, APOL1, APOO, ARHGAP1, ARHGAP15, ARL13A, ARL15, ASNSD1, ATP6V0A1, AVPR2, BCO1,
BDKRB2, BMP3, BTG4, C11orf21, C17orf113, C1orf232, C3orf22, C9orf57, C9orf78, CALHM5, CALML5, CCDC166, CCR8, CD300LG, CD320, CD37, CDC25C, CDCP2, CDH17, CDKN2B, CDRT15L2, CELSR3, CFAP99, CFB, CGB7,
CHEK2, CHRD, CNGB1, COL20A1, COMMD10, CRX, CRYBB3, CTAGE1, CTF1, CYP4A22, CYP4B1, CYP4F12, DGAT2, DHX36, DLG3, DMBX1, DRD5, DVL2, EID2B, ENDOU, FABP9, FAM216A, FAM81B, FAM90A12, FBXL8,
FGF10, FNDC9, FOXG1, FPR1, FUT6, GALNT5, GAS2L1, GATA1, GFI1, GNG14, GPATCH4, GPR22, GPR61, GPT, H2BC12L, H4C8, HBG2, HES6, HGFAC, HHLA1, HHLA2, HJURP, HLX, HMX3, HNF1B,
IL21R, IL36G, INSL5, ITM2A, KCNE4, KCNJ9, KIF13A, KIF4B, KLHL6, KNG1, KRT23, KRT77, LBX2, LCNL1, LDHC, LILRA6, LITAFD, LOC102723971, LOC124901449, LRRTM1, LSM2, LTB4R2, LYZL1, MAGEA2, MAL,
MAP3K20, MAPRE3, MILR1, MIOX, MLN, MOV10L1, MUC13, MUC17, MVK, MYO1A, NEK3, NLRP9, NONO, NPIPA3, NT5DC4, NTN4, OPALIN, OR10G7, OR1R1, OR2T8, OR51B5, OR52H1, OR56B4, OR5V1, OR6B1,
OR6J1, OR9Q1, OSR2, OTUD6A, P2RX3, PABIR1, PARP10, PCBD1, PECAM1, PKDREJ, PMCH, PMS2, POM121L2, POMT2, PPFIBP1, PPY, PRB2, PRG4, PRODH2, PRRT3, PTGIR, PTTG2, RAB2B, RBP4, RNASE6,
ROPN1L, RRAD, RYBP, SCAPER, SDR9C7, SELL, SIX2, SIX6, SLC15A5, SLC22A16, SLC28A3, SLC6A19, SMIM31, SMIM35, SNX32, SOX14, SPINT4, SPRY4, SRARP, SYNE3, TAS2R10, TAS2R3, TBC1D32, TCEANC2, TCHHL1,
TERB2, TEX36, TLX2, TMOD4, TOP2A, TRAK2, TRAPPC6B, TRIP10, TRMT44, TRPV6, TSPAN19, TSPAN32, TTC16, TUBAL3, UGT3A1, VCX3A, VWA3B, WDR33, WDR87, XPNPEP2, ZC2HC1B, ZC3H11D, ZNF510, ZNF596

Silenced gene: RAB12
